Organism: Homo sapiens
Source: Enrichr library LINCS L1000 Chem Pert
Set type: genes differentially expressed after treatment with a drug or compound
Resource: https://clue.io/

Up-regulated or higher (134):
ABCA4, ABCD3, ABHD2, ADAMTS8, ADH5, AKAP8L, AKAP9, ALDH3A2, AMDHD2, AMPH, ANGEL2, ANGPTL2, ANKRD36BP2, ANO1, ANO2, AOX1, AP1S1, AP2S1, APBA1, APOE, APOO, APPBP2, ARHGAP33, ATP5F1D, AURKA,
BAX, BRCA2, BRD3OS, BSPRY, C11orf71, C5, CAB39, CALU, CCDC59, CCNA2, CCR9, CD44, CIAO3, CNTN1, CTF1, CYLD, DICER1, DMD, DMWD, DPT, DTNA, DTNB, EN1, EPOR, ERC2,
ERG, EZH2, F7, FBXL12, FBXO9, FLJ42627, FNBP1, FOXC2, GAPDH, GM2A, GOSR1, GTF2E2, HAVCR1, HCRT, HDGFL3, HEMK1, HERC6, HFE, HNF4G, HSP90B1, HSPH1, ICAM1, IGHM, IMPG1, IPO13,
ITM2B, KCNA6, KIF5C, KLHL21, KLHL26, LGALS3BP, MELK, MNAT1, NEUROG3, NPC1, NPTN, NPTX1, NREP, NRIP3, OR10H2, OXSR1, P4HTM, PAX8, PHGDH, PLP1, PLS3, PLSCR2, PLXDC1, PLXNA1, PPP1R14B,
PPP2R2D, PRCP, PRNP, PRPF18, PRX, PTMA, PTPRF, RAD9A, RARB, REG1CP, RFX1, SIKE1, SLC14A2, SLC22A1, SLC29A1, SLC35A1, SLC3A2, SMYD3, SRGN, SUV39H1, TBXA2R, TCP10L3, TJAP1, TLCD3A, TMCO1,
TMEM97, UBE2C, UTP14A, VEGFB, WASHC3, ZKSCAN5, ZNF586, ZNF93, ZPBP

Down-regulated or lower (94):
ZNF148, CD4, MAP4K4, FGFR1, DNAJC9, ABCE1, ING1, EPCAM, TMEM230, ZNF862, AKT3, ODAD2, APOC4, DAZAP1, SKP1, FXR1, MAPKAPK2, CD3G, BHMT2, OXA1L, DDX43, AKR1C1, EIF4G3, DYNC1LI2, ZNF821,
NUDT18, SATB1, IDUA, IL1A, CARMIL1, OR10J1, CDC14B, PGGHG, HLA-DQB1, PLA2G15, ACAA2, CACNA1I, ASGR2, HTR5A, ANAPC5, ASAP3, TCF21, HOMER2, BCR, TP53BP1, CCL18, DCP1A, API5, CENPM, NR1H2,
FAM193A, CALM1, CLDN7, CCDC33, GAPDH, CDK10, DNAH6, RFNG, CDK2, ENPP1, MVB12B, NUS1P3, ARID5B, ECEL1, HLA-DRA, PPP2R5D, RECK, DDX3X, CEP97, APIP, FLAD1, CCL5, KBTBD2, GTF2E1, BHLHE40,
LYRM1, BID, BBIP1, TSKU, SPAG7, DGCR11, DCPS, CALR, L1CAM, CD1E, EHMT1, HADHB, GAB2, CCDC91, BNC2, STAT5B, C14orf93, DHX9, OXSM

Set: CPC006 HA1E 6H-parthenolide-20.0
